Gene set: 18β-Glycyrrhetinic acid_MIA PaCa-2
Species: Homo sapiens
Database: Harmonizome dataset Tahoe Therapeutics Tahoe 100M Perturbation Atlas
Description: 18β-Glycyrrhetinic acid perturbation in MIA PaCa-2 cell line (Tahoe Therapeutics)
Set type: drug perturbation
Association: gene-drug perturbation associations by differential expression of gene following drug perturbation
Measurement: gene expression by RNA-seq

Increased expression (100):
- MT2A (metallothionein 2A)
- GAPDH (glyceraldehyde-3-phosphate dehydrogenase)
- HSP90AA1 (heat shock protein 90 alpha family class A member 1)
- VIM (vimentin)
- TMSB10 (thymosin beta 10)
- FTL (ferritin light chain)
- POTEF (POTE ankyrin domain family member F)
- FMNL2 (formin like 2)
- RPS19 (ribosomal protein S19)
- PSD3 (pleckstrin and Sec7 domain containing 3)
- IL1RAPL1 (interleukin 1 receptor accessory protein like 1)
- TPI1 (triosephosphate isomerase 1)
- NUCKS1 (nuclear casein kinase and cyclin dependent kinase substrate 1)
- B2M (beta-2-microglobulin)
- ENO2 (enolase 2)
- ZSWIM6 (zinc finger SWIM-type containing 6)
- SMYD3 (SET and MYND domain containing 3)
- DPYD (dihydropyrimidine dehydrogenase)
- AREG (amphiregulin)
- NPAS2 (neuronal PAS domain protein 2)
- CSNK1A1 (casein kinase 1 alpha 1)
- OSBPL8 (oxysterol binding protein like 8)
- SON (SON DNA and RNA binding protein)
- SLC4A7 (solute carrier family 4 member 7)
- LUC7L3 (LUC7 like 3 pre-mRNA splicing factor)
- GPRC5A (G protein-coupled receptor class C group 5 member A)
- SEMA3A (semaphorin 3A)
- TTC3 (tetratricopeptide repeat domain 3)
- ADGRG6 (adhesion G protein-coupled receptor G6)
- CXCL8 (C-X-C motif chemokine ligand 8)
- ANKRD12 (ankyrin repeat domain 12)
- KTN1 (kinectin 1)
- JMJD1C (jumonji domain containing 1C)
- VMP1 (vacuole membrane protein 1)
- TPT1 (tumor protein, translationally-controlled 1)
- SMURF2 (SMAD specific E3 ubiquitin protein ligase 2)
- RPL37A (ribosomal protein L37a)
- PHLDA1 (pleckstrin homology like domain family A member 1)
- EXOC4 (exocyst complex component 4)
- RPL12 (ribosomal protein L12)
- WWTR1 (WW domain containing transcription regulator 1)
- MT1X (metallothionein 1X)
- ZBTB38 (zinc finger and BTB domain containing 38)
- GBE1 (1,4-alpha-glucan branching enzyme 1)
- RBM25 (RNA binding motif protein 25)
- RTTN (rotatin)
- RPL36 (ribosomal protein L36)
- SYAP1 (synapse associated protein 1)
- RPS23 (ribosomal protein S23)
- RPL18 (ribosomal protein L18)
- AKAP9 (A-kinase anchoring protein 9)
- TOP1 (DNA topoisomerase I)
- RPS14 (ribosomal protein S14)
- DSCAM (DS cell adhesion molecule)
- ARIH1 (ariadne RBR E3 ubiquitin protein ligase 1)
- MCTP1 (multiple C2 and transmembrane domain containing 1)
- INTS6 (integrator complex subunit 6)
- ERO1A (endoplasmic reticulum oxidoreductase 1 alpha)
- RCOR1 (REST corepressor 1)
- IGF2BP3 (insulin like growth factor 2 mRNA binding protein 3)
- MBNL1 (muscleblind like splicing regulator 1)
- WSB1 (WD repeat and SOCS box containing 1)
- FER (FER tyrosine kinase)
- SDCCAG8 (SHH signaling and ciliogenesis regulator SDCCAG8)
- GCLM (glutamate-cysteine ligase modifier subunit)
- PTMA (prothymosin alpha)
- CALM1 (calmodulin 1)
- SERBP1 (SERPINE1 mRNA binding protein 1)
- RAB7A (RAB7A, member RAS oncogene family)
- NAP1L1 (nucleosome assembly protein 1 like 1)
- EIF4A1 (eukaryotic translation initiation factor 4A1)
- PTPRF (protein tyrosine phosphatase receptor type F)
- NEK10 (NIMA related kinase 10)
- VPS13B (vacuolar protein sorting 13 homolog B)
- RUNX1 (RUNX family transcription factor 1)
- TUBB4B (tubulin beta 4B class IVb)
- PRRC2C (proline rich coiled-coil 2C)
- RPS24 (ribosomal protein S24)
- SERPINA3 (serpin family A member 3)
- UAP1 (UDP-N-acetylglucosamine pyrophosphorylase 1)
- ZFP36L1 (ZFP36 like 1 zinc finger CCCH-type)
- LOC102724023 (glutamine amidotransferase class 1 domain containing 3B)
- PUM1 (pumilio RNA binding family member 1)
- RPL19 (ribosomal protein L19)
- AHI1 (Abelson helper integration site 1)
- NIPBL (NIPBL cohesin loading factor)
- SLCO1B3 (solute carrier organic anion transporter family member 1B3)
- LDHA (lactate dehydrogenase A)
- BRD4 (bromodomain containing 4)
- ZEB1 (zinc finger E-box binding homeobox 1)
- HNRNPA2B1 (heterogeneous nuclear ribonucleoprotein A2/B1)
- RABGAP1L (RAB GTPase activating protein 1 like)
- ASH1L (ASH1 like histone lysine methyltransferase)
- HERC4 (HECT and RLD domain containing E3 ubiquitin protein ligase 4)
- THOC2 (THO complex subunit 2)
- RAPGEF6 (Rap guanine nucleotide exchange factor 6)
- RAD51B (RAD51 paralog B)
- FN1 (fibronectin 1)
- CBX3 (chromobox 3)
- ARID4B (AT-rich interaction domain 4B)

Decreased expression (100):
- SERPINE1 (serpin family E member 1)
- ERRFI1 (ERBB receptor feedback inhibitor 1)
- TMSB4X (thymosin beta 4 X-linked)
- NFAT5 (nuclear factor of activated T cells 5)
- RASSF8 (Ras association domain family member 8)
- WARS1 (tryptophanyl-tRNA synthetase 1)
- ASAP1 (ArfGAP with SH3 domain, ankyrin repeat and PH domain 1)
- RPS6 (ribosomal protein S6)
- RIGI (RNA sensor RIG-I)
- GPAT3 (glycerol-3-phosphate acyltransferase 3)
- GCNT2 (glucosaminyl (N-acetyl) transferase 2 (I blood group))
- YWHAQ (tyrosine 3-monooxygenase/tryptophan 5-monooxygenase activation protein theta)
- AHNAK (AHNAK nucleoprotein)
- CANX (calnexin)
- IFIH1 (interferon induced with helicase C domain 1)
- ANKRD11 (ankyrin repeat domain 11)
- CADM2 (cell adhesion molecule 2)
- KPNB1 (karyopherin subunit beta 1)
- ZMYND8 (zinc finger MYND-type containing 8)
- SDK1 (sidekick cell adhesion molecule 1)
- SCD (stearoyl-CoA desaturase)
- CFLAR (CASP8 and FADD like apoptosis regulator)
- FTH1 (ferritin heavy chain 1)
- NIBAN2 (niban apoptosis regulator 2)
- ZNF217 (zinc finger protein 217)
- HIF1A (hypoxia inducible factor 1 subunit alpha)
- KCNK5 (potassium two pore domain channel subfamily K member 5)
- ADARB1 (adenosine deaminase RNA specific B1)
- TNS3 (tensin 3)
- DOCK11 (dedicator of cytokinesis 11)
- PYGL (glycogen phosphorylase L)
- AHNAK2 (AHNAK nucleoprotein 2)
- HOOK2 (hook microtubule tethering protein 2)
- FERMT1 (FERM domain containing kindlin 1)
- APP (amyloid beta precursor protein)
- NT5E (5'-nucleotidase ecto)
- PRRC2B (proline rich coiled-coil 2B)
- EEF1A1 (eukaryotic translation elongation factor 1 alpha 1)
- RPS20 (ribosomal protein S20)
- TRPM7 (transient receptor potential cation channel subfamily M member 7)
- ATP2B4 (ATPase plasma membrane Ca2+ transporting 4)
- MXI1 (MAX interactor 1, dimerization protein)
- RTN4 (reticulon 4)
- BAZ1B (bromodomain adjacent to zinc finger domain 1B)
- SOD2 (superoxide dismutase 2)
- TNFAIP2 (TNF alpha induced protein 2)
- KIAA1958 (KIAA1958)
- YEATS2 (YEATS domain containing 2)
- PTTG1IP (PTTG1 interacting protein)
- HLA-B (major histocompatibility complex, class I, B)
- STAT3 (signal transducer and activator of transcription 3)
- RAB27B (RAB27B, member RAS oncogene family)
- RSAD2 (radical S-adenosyl methionine domain containing 2)
- HSPA8 (heat shock protein family A (Hsp70) member 8)
- PRKRIP1 (PRKR interacting protein 1)
- RPL13A (ribosomal protein L13a)
- SEMA4B (semaphorin 4B)
- PNPT1 (polyribonucleotide nucleotidyltransferase 1)
- GNGT1 (G protein subunit gamma transducin 1)
- FGD6 (FYVE, RhoGEF and PH domain containing 6)
- PARP4 (poly(ADP-ribose) polymerase family member 4)
- EZR (ezrin)
- HLA-E (major histocompatibility complex, class I, E)
- ADAM17 (ADAM metallopeptidase domain 17)
- IFNGR2 (interferon gamma receptor 2)
- HILPDA (hypoxia inducible lipid droplet associated)
- ZBTB25 (zinc finger and BTB domain containing 25)
- PYGB (glycogen phosphorylase B)
- FBXO17 (F-box protein 17)
- LRRC49 (leucine rich repeat containing 49)
- SUPT5H (SPT5 homolog, DSIF elongation factor subunit)
- DDX60L (DExD/H-box 60 like)
- CAPZA1 (capping actin protein of muscle Z-line subunit alpha 1)
- HMOX1 (heme oxygenase 1)
- OAS2 (2'-5'-oligoadenylate synthetase 2)
- RSRC2 (arginine and serine rich coiled-coil 2)
- KDM4B (lysine demethylase 4B)
- HMGB1 (high mobility group box 1)
- TMEM170A (transmembrane protein 170A)
- RPL6 (ribosomal protein L6)
- MATR3 (matrin 3)
- TPM3 (tropomyosin 3)
- RNF149 (ring finger protein 149)
- PIK3C3 (phosphatidylinositol 3-kinase catalytic subunit type 3)
- CAVIN1 (caveolae associated protein 1)
- DTX3L (deltex E3 ubiquitin ligase 3L)
- FBXO33 (F-box protein 33)
- HLA-C (major histocompatibility complex, class I, C)
- NAV2 (neuron navigator 2)
- ZNF721 (zinc finger protein 721)
- TNFRSF10B (TNF receptor superfamily member 10b)
- MVP (major vault protein)
- RPLP1 (ribosomal protein lateral stalk subunit P1)
- ZNFX1 (zinc finger NFX1-type containing 1)
- AARS1 (alanyl-tRNA synthetase 1)
- CAMK1D (calcium/calmodulin dependent protein kinase ID)
- NLN (neurolysin)
- RAP2B (RAP2B, member of RAS oncogene family)
- TRIM38 (tripartite motif containing 38)
- PPA2 (inorganic pyrophosphatase 2)
